# K562 LAPATINIB 1ΜM 24H

Organism: Homo sapiens
Source: Enrichr library Sciplex Drug Perturbation Signatures 2025
Set type: genes differentially expressed after treatment with a drug or compound
Resource: https://jaspar.elixir.no/

Up-regulated or higher (499):
SLC39A14, MAP2K1, NUP214, ZBTB38, EPC2, ST8SIA6, SAPCD2, SLPI, WDR44, ABCB9, FKBP15, DMXL1, CYRIB, CDKAL1, DPY19L3, RNF149, KRT8, ADNP, CDC42SE1, RSU1, IGF2R, B2M, STAM, NCALD, SNAP23,
WIPI1, PDE8A, EEF1D, ZZZ3, ABHD5, TMEM233, MBNL2, BTBD7, TOM1L2, MCM9, NAA15, KHSRP, HIVEP1, EP300, ZEB2, MAP7D3, CTBP2, ACVR1, RCC1, ARID3A, GNS, TRPS1, RUNX1, DIS3L2, BRIP1,
MOB1B, FAM168B, ZNF143, TBL1XR1, DDX10, TENM1, ANK1, TMF1, AHI1, ECD, YIPF5, NSD1, YWHAG, DHRS3, KIAA0319L, ANP32A, HSDL2, TNRC18, CA8, PDCL2, IPO9, USP25, TET3, MBOAT7, SAR1B,
MAD1L1, PTGES2, SSH2, MICU1, DCUN1D4, PMEPA1, ATP11C, DEAF1, SUMO2, CDK5RAP2, EIF4G3, PRKD2, MACROD1, IFITM3, AIG1, PHTF2, NUFIP2, ZFPM2, CPNE1, N4BP2, ITGA5, PIK3C2A, MAN1A1, PFKFB4, MRTFB,
AGFG1, HSPA9, RPS21, XIAP, LLGL2, HMGA1, BAZ1A, PSMA5, BRWD1, KDM2B, RICTOR, PCED1B, TMEM116, MBNL1, SRPK1, SELENOI, ISYNA1, KDM2A, XRCC6, DOP1A, NAA25, DGLUCY, RTN3, CCSER2, PPM1E,
DIAPH3, RABGAP1, TOP1, SLC2A13, ATP6V1C1, GNA13, SIMC1, SLC3A2, ARIH1, MYO18B, YME1L1, SPATS2, ELF2, SLA2, NFATC3, SRGN, EXOC6, ZNF638, CEP290, AGAP1, SEC11A, DCTPP1, SLC25A21, F8, LRBA,
RBM18, NVL, TRA2A, KAT2B, CMBL, SEC24A, ZBTB7A, ANO10, SCAF1, RPS6KC1, DBF4, PIP5K1B, PSMD1, ALDH1A2, SLF1, THRB, BAZ2A, RSBN1, MGAT5, DGUOK, PFN1, TESK2, COX5B, TRAPPC10, FAM184A,
AGAP6, BMAL2, NELFB, UBE2E3, DHX37, PPFIA1, SRSF4, DHTKD1, OXSR1, SFSWAP, MITF, ZNF431, NSUN6, CARS2, RHAG, LNPK, RASA2, UBE2G1, FOXP1, ZBTB35, LRCH3, ARHGAP6, TLK1, PSMD5, NSMCE2,
CSNK1A1, ATP13A1, ABL2, CCND3, COP1, MRPS34, PIP4K2A, CRPPA, RESF1, RNASE3, ZNF644, ATP6V0E1, MRPL37, BIRC6, PCBP2, AVL9, PRDX2, SRSF11, STXBP5, ATP6V0D1, KPNA6, PKIB, XPO6, FAF1, SUZ12,
MICALL2, NDUFV3, SMAD2, PSMD11, HSPA4, PPP1R12B, MTFR1, WDR27, ZNF124, DOCK9, CFAP161, FANCA, ENSA, NDUFAF2, ARHGEF12, WARS1, DYNC1LI1, CDH12, RAB6A, DEK, ZFR, SORT1, VPS41, ZFP36L1, PTH2R,
VMP1, NT5C3A, TIMP1, KDM4B, FNBP1, MACROH2A1, RC3H2, CPED1, LYL1, ELAPOR2, EEF2, ANAPC5, FAM222B, BLVRB, ARID1B, MARCHF3, RIC8B, STRBP, ACER3, ARF1, GNAQ, DIP2A, RSRP1, GALNT1, FRYL,
EFCAB14, GABRG3, PTCD3, PITPNA, ARID4B, SATB2, MAPK1, IQGAP1, SPPL3, HYCC2, GDPD1, AGPAT3, OXCT1, PITX1, UVRAG, MAML2, RFX2, CHPT1, STRIP2, RBM15, MOGAT1, TADA3, ATP9B, CHFR, ARL8B,
MCFD2, RBM4, FNBP4, PIP5K1A, DNAAF9, GOLGA4, RAP1B, CMC4, RPL32, DST, LGR4, RAB8B, FTL, DCP2, MRTFA, TGFB1, CRADD, PPM1H, BCL2L13, VPS39, TARBP1, KANSL1, SLC36A4, QPRT, DYNC1H1,
TTBK2, BAG4, APOC1, MAP4K3, EPB41, CEP83, FBXO11, DNM2, PRKAR2B, H4C8, ASAP1, LTBP1, USP6NL, PHF21A, PLD3, EIF2AK2, CD46, TMEM135, TTL, APOE, TAOK1, WDR4, ERBIN, SLC29A2, SDHB,
MFSD11, BMP2K, CSPP1, CHD9, RPL23A, RELN, LYRM2, AQR, BRK1, SS18L1, KCNQ5, NABP1, RBM39, CEP85L, SNX13, RBM28, PTPN11, GAN, CLIP1, ATG2A, DENND4C, PCM1, SUGP2, ETV6, RIOK3,
SRSF1, CCDC91, SORBS1, WSB1, MED23, HELZ, BSDC1, ADGRB3, EVI5, NSRP1, PPP6R2, DNPEP, RAB11FIP1, EHD2, CD2AP, RFWD3, CREG1, PIGU, TNIK, CARD11, RBM23, CPSF4, NONO, VPS13B, NCAM2,
ARHGEF6, PRPSAP2, SMG9, DYNC2I1, SEPTIN6, RYBP, SRSF10, RREB1, TMEM245, PTBP3, ZBTB20, OXNAD1, SEC22C, PKN2, RPS11, TBCE, BACH2, UNC13D, NBEAL1, TBL1X, KDM6A, SYNJ2, KDM3B, PPM1G, ILF3,
ESCO1, UBXN11, SUSD1, MIA3, ERMAP, HIBCH, NLK, SEC31A, ZNF207, WASL, EIF3D, APLP2, DNAJC6, TFDP2, HEXA, SPAST, YWHAE, TFRC, JMJD1C, ACTG1, WAC, ARID1A, PHIP, RPL3, BRWD3,
MIGA1, DHCR7, TAF1D, PWWP2A, RPRD2, EGFL8, THAP12, ATXN7L1, CD99L2, HAPSTR1, PARD3, EPAS1, CUX1, MAP3K5, CCT2, RUFY2, MYLIP, TRPV2, ROCK1, SAMD4A, FBXL20, RPL35, PTPRB, TAOK3, LIMD1,
FARP2, MINK1, BUD23, ELP4, SLC25A12, TSLIG1, SNU13, RPS2, MAP4K5, KIF13A, MCM3AP, CDC42BPA, TRPM7, TMOD1, AGO3, RO60, ITPRIP, BABAM2, NFIA, UBE2D3, IGF2BP3, RPL13A, ZFAND3, PA2G4

Down-regulated or lower (500):
ABCC1, ABCC5, ACACA, ACADM, ACSS2, ACTN4, ACTR2, ACYP2, ADGRV1, AK1, AKAP9, ANGPT1, ANKS3, ANTXR2, ANXA11, ANXA4, AOPEP, AP2M1, APBA2, APOOL, ARL15, ARPC5, ASPM, ATAD2, ATG7,
ATP2A2, ATP5F1B, ATXN2, B4GALT1, BAG6, BAZ2B, BCL6, BMPR2, BMS1, BRD3, BRD4, CADM2, CALM2, CALN1, CANX, CAPN2, CAPRIN1, CASK, CBFA2T3, CCDC47, CCT5, CDC14A, CDC25C, CDCA2, CDCP1,
CDK6, CDK7, CDR2, CELF2, CELSR2, CENPC, CENPE, CENPF, CENPO, CENPP, CEP128, CEP152, CEP57L1, CFAP97, CFLAR, CHD4, CHD6, CLIP2, CLN6, CLOCK, CMSS1, CNOT10, COPA, COPB1, COTL1,
COX8A, CREB5, CREBBP, CRKL, CSE1L, CSNK2A2, CTDSPL2, CUL4A, DARS1, DBT, DCAF1, DCAF5, DCP1A, DENND1A, DENND4A, DENND5A, DIAPH1, DIDO1, DNAH14, DNAJC1, DNAJC9, DNM1, DYM, DYRK1A, ECE1,
ECHDC1, EEA1, EIF1, EIF2S2, EIF3A, EIF4G1, ELOF1, ELOVL6, EML2, EML4, ENKUR, ENOX2, ENTPD5, EPB41L2, EPRS1, ERI3, ETFA, EVL, EXOC2, EXOC4, EZH2, FAM193A, FAM20B, FANCI, FARSA,
FBXL13, FDPS, FGF13, FHIT, FNDC3A, FSCN1, FUT8, FYB1, FZR1, G3BP1, GAB2, GALNT11, GALNT5, GAPDH, GATAD1, GATAD2A, GATAD2B, GATD1, GCLM, GCN1, GDA, GFPT1, GLG1, GLO1, GNA11,
GNA12, GNGT1, GOLGA3, GOLGB1, GOLPH3, GSK3B, GTF3C2, GTPBP10, GTSE1, GTSF1, H2BC11, HADHA, HBE1, HBG2, HDAC8, HEATR1, HECTD4, HERC1, HLCS, HNRNPA2B1, HNRNPC, HNRNPM, HOOK3, HSP90AA1, HSP90B1,
HSPD1, HSPG2, HUWE1, IGF2BP1, IKBKB, IMMP2L, INO80, INVS, IP6K2, IPO5, IREB2, ITGB5, ITPR1, ITSN2, KAT6A, KAZN, KDM1A, KDM5B, KHDRBS1, KIF11, KIF20B, KIF21A, KIF4A, KIFC3, KLHL5,
KMT2E, KNL1, KPNA3, KPNA4, KPNB1, KRIT1, KRT19, LAPTM5, LARP1, LDLR, LEF1, LIN28B, LIN9, LMBR1, LMTK2, LONP1, LRP12, LRRC8B, LRRFIP2, LSG1, LSM14A, LUC7L, LYRM4, MACC1, MACF1,
MAML3, MAP3K14, MAP3K3, MAP4, MAP4K4, MAPK8, MAPKAP1, MARCHF6, MAST2, MBD5, MBOAT2, MCCC1, MED13L, MED14, MED15, METTL15, MICAL2, MKI67, MKLN1, MOB3B, MRPL13, MSH2, MSI2, MSN, MTF2,
MTHFD1L, MTOR, MYO16, MYO19, MYO1D, NARS1, NCOA2, NDUFV1, NEBL, NEMP1, NFAT5, NGLY1, NOC2L, NOL10, NOL9, NOP56, NOP58, NPAT, NR2C2, NR3C1, NR6A1, NRDC, NUCB1, NUDCD3, NUDT5,
NUP155, NUP205, NUP42, NUP98, P4HB, PABPC1, PAFAH1B1, PAN3, PBRM1, PCCA, PCDH9, PDE7A, PGRMC2, PHKB, PHLPP1, PIBF1, PKP4, PLEKHA5, POC1B, POLH, POTEF, PPARD, PPARGC1B, PPIB, PPIG,
PPM1F, PPP1R12A, PPP1R21, PPP1R9B, PPP2R5A, PPP2R5C, PPP4R1, PRAME, PRDX1, PRIM2, PRKAA1, PRKAR1B, PRKCB, PRKCSH, PRKDC, PRNP, PRRC2C, PSMB1, PSMB2, PTK2, PTK2B, PTP4A2, PTPRJ, PUM1, PUS7,
RAB27A, RAD54L, RAI1, RAPGEF1, RBBP4, RBBP8, RBL1, RBM10, RBM33, RBPJ, RFX3, RHOA, RNF144A, RNF168, RNF216, RNF24, RORA, RPL10A, RPL12, RPL15, RPL18, RPL19, RPL22, RPL28, RPL30,
RPL6, RPL9, RPLP1, RPS18, RPS20, RPS5, RPS6KB1, RSRC1, RTL10, RUFY1, SAFB, SBNO1, SCAI, SCFD1, SCFD2, SCG3, SCLT1, SEC61A1, SELENOF, SENP6, SENP7, SEPTIN9, SETD5, SFMBT2, SIL1,
SIN3A, SLC19A1, SLC23A1, SLC25A1, SLC25A25, SLC2A3, SLC30A9, SLC38A10, SLC38A2, SLC6A8, SLF2, SLMAP, SMAD3, SMC3, SMIM44, SMURF1, SNAP29, SNRNP40, SNX14, SPIDR, SPIRE1, SPRED1, SQSTM1, SRBD1, SREBF2,
SSB, SSBP2, SSR1, SSR4, SSX3, ST3GAL3, STAT3, STAT6, STK11, STON2, STRN3, SUCLG2, SUPT20H, SYAP1, SYNCRIP, SZRD1, TANGO2, TBC1D14, TBC1D5, TBPL1, TCF12, TERF2, TICRR, TM9SF3, TMEM117,
TMEM41B, TMEM50B, TMOD3, TNPO3, TOP2A, TOX4, TPR, TRAK1, TRAM2, TRIM27, TRIM4, TRIM44, TRIP12, TRPC4AP, TSEN2, TSPAN14, TTC1, TTC17, TTC7B, TTI1, UBAC1, UBB, UBE2E1, UBE2O, UBE3A,
UBE3D, UBR3, UBR4, UCK2, UGGT2, UHRF1, URM1, USP15, USP3, USP32, USP48, USP8, USP9X, UTP20, VCL, VEZT, VIM, VOPP1, VPS13C, VPS54, VRK2, WAPL, WASF2, WDR26, WIPF2,
WNK1, XKR3, XPNPEP3, XPO4, XPOT, XRCC2, XRCC5, XYLB, YARS1, YTHDC2, ZC3H18, ZC3HAV1, ZCCHC7, ZFYVE9, ZGRF1, ZMYND8, ZNF146, ZNF148, ZNF260, ZNF496, ZNF609, ZNF721, ZNF791, ZNF83, ZRANB3
